Organism: Homo sapiens
Source: Enrichr library HDSigDB Human 2021
Set type: gene signatures collected for Huntington's disease research
Resource: https://www.hdinhd.org/

Genes (178):
SNX15 H2BC5 VEZF1 MSRB2 CTNND2 ARMC3 FCHSD2 DCLK2 NCBP2L SCOC USP2 SCCPDH CD164 STK17B CACYBP CMTM7 SRPRB ARMCX2 IL16 GMCL1 TMEM135 ARSB DHX33 ZBTB44 BCOR
ENDOD1 E2F5 GLUL SQOR ANP32A BACH2 ARHGAP18 COPS2 CDK5R1 DMAC2L CUL1 IRF2BP1 THTPA VPS4A SELENOP TPD52L2 SERINC3 GMCL2 ARSK NCBP2 FAM91A1 ADAM17 ANKAR SNN CHMP1B
TUBB2A ZNF691 PPM1L MRPL49 RNASE4 MRPL50 DNAJB1 FBXO30 PLCL2 P2RY12 ZNF597 SLC40A1 SNTA1 GPBP1 NAP1L4 ABHD6 ERMP1 HSBP1 SLC16A6 ARHGAP29 OGFOD1 RNF141 NIT1 TXNDC15 UPF3A
KPNA3 ACTL6A PICALM RGS19 CDKN2AIP TMC7 SUCLA2 NEK6 NRIP1 TRAF6 PLD1 RGS2 BCL9L MAP2K1 ENOPH1 CCDC117 GOLM1 RGS7BP P4HA1 RBM5 EED NDFIP2 GALNT12 CCDC12 NUP43
TGFBRAP1 RRAS2 TM9SF2 PPM1E BBS9 JAG2 GNG2 RHOT1 GSPT1 SEMA4B PRKRA STAU2 ANKS6 SCMH1 NRARP HPGD RNF25 IQSEC2 PAIP2 SLA FOXO1 TIPE2 SSB TGFBR1 RAB6B
TNFRSF17 IL7R SLC24A3 SLC44A2 ALDH1L2 IKZF1 TSPAN14 TJP1 CIB1 CASP2 ING4 SGCE RCSD1 WIPF2 SLC1A4 ZNF710 FAM204A ANP32CP STARD8 MRPS25 ATP8B1 USP38 ANP32D RAB39A CCDC90B
SERPINF1 NCK1 CLPTM1 RNGTT PECAM1 ZCCHC3 TERF2 MAP3K3 TUBB2B NUP88 TM6SF1 SUGT1 B4GALT3 CSNK1A1 SLCO2B1 YME1L1 AMIGO1 SNRPB2 CDC123 AP3M1 TMEM144 F11R RGL1 PHACTR4 CYBC1
FER SESN1 PNMA2

Gene list: Genes Down-Regulated In Mouse Microglia During Aging PMID26001565
Study: PMID:26001565
